Organism: Homo sapiens
Source: Enrichr library L1000 Kinase and GPCR Perturbations
Set type: genes differentially expressed after knockdown, knockout, mutation or overexpression of the named gene
Resource: https://clue.io/

Up-regulated or higher (300):
TRHR, ADCY10, KRT84, VPS33A, GRM6, ANKRD55, TMEM242, GCC1, DIAPH3, HNRNPA2B1, SYCP1, SOX15, CXXC1, TRIM10, RHD, RRH, HTN1, AGFG2, LINC00588, TEX15, TAS2R16, H2BC3, OR2B2, BRD7P3, IGHMBP2,
CDKN2A-AS1, NCBP1, TBX1, S1PR2, HAND2, WRNIP1, ZNF613, FBXO22, LOC100287590, TLX1, DCLK2, HMGB1, TP53AIP1, CAPZA2, HNF4G, EPB41L4A-DT, SPATA6, HOXD9, TAS2R9, OR1F1, RAP1GAP, IKZF2, SNIP1, FASLG, TRIM17,
ID2B, TRMO, SHOX, CD101, RPS2P45, RSAD1, GFRA2, DNAJC28, OTUD7B, DAB1, ELAC1, CDKAL1, AKIRIN2-AS1, POU6F1, PRKN, TFDP3, OCLM, XKR8, SCLY, CNPPD1, PLSCR2, NDUFA10, FAM50B, SEC14L4, SPACA1,
NUDT7, ATP6V1D, B9D1, OR2J2, MCF2, NDST4, GPR25, ZNF44, NIN, RGS14, BRINP2, ESRRB, DELEC1, SMIM7, KCNJ14, PIK3C2G, PIGC, RNF17, AMOT, HUNK, FCN2, H2BC14, ENOX2, COX10, UNC93A,
TLE6, LINC00474, HRH4, SSTR1, NPAS3, ZSCAN12, SMG6, PRDM11, RPL23, TBX4, RHEB, NDUFA1, RGSL1, OR7A10, ANKEF1, TRPM1, RAB9BP1, RPS16, ULK4, GUCY1A2, RAD51D, ADGRD2, TLL1, MAGEC3, CRCP,
CRYBB2, SLC25A6, KRT19P2, GGTLC2, KIAA0408, NDUFB7, INSRR, LOC145678, CDADC1, SCTR, TNFRSF11A, NPHS1, USP36, AZGP1P1, FMO6P, CCT8L2, BBS9, FAM182B, RARB, C2orf72, MBNL3, ZNF484, TAS2R4, PRX, MAPKAPK5-AS1,
SLC28A2, EFCAB11, TIGD6, C2orf42, UBE2D4, USP49, NDST3, TIMM17B, CRACDL, ALDOA, USP2, NPVF, ENTREP2, LY6G5C, OR7C1, RAB27B, RPL22, HTR6, PMFBP1, TEX41, MYCN, FGF22, HOXD12, QTMAN, PRPS1L1,
SOX30, SLITRK3, LOC400084, KLHL4, RPS9, SLCO5A1, PABPC1, LOC647070, CLEC4M, ADAMTS8, LOC100130331, INKA2, CMPK1, CYP2A7P1, CHRNE, OPRM1, IFNA16, AP4S1, PCIF1, ADRA1D, HABP4, NEUROG3, KRTAP1-3, CCDC121, SLC39A9,
PROP1, ALPG, NPHP4, ZNF157, MASP1, KLF8, ZNF710, GPR35, FETUB, VPS28, ABCD4, TBC1D29P, ADRA1A, ATG4B, MMP16, SPHK2, CABP2, CWC25, SACK1E, THTPA, CTAGE1, SDF2, PMCHL1, WWP2, NPY2R,
INHBC, CHRNB3, IFNA2, ADAM18, PPARD, DGCR5, TAB1, PAX3, HYDIN, UBE2A, LPAL2, FLT3LG, ADRB1, AVPR1A, SCN8A, XYLB, CAPN5, CCIN, WNT2B, IFNA21, TAF6L, SUGP1, PSG3, ALX3, SMAD6,
JPT2, BPNT1, OR2H2, SMIM2, KLHL35, PDZD7, EIF4EBP2, CRISP1, CHRD, PPIAL4A, RNF5, NDUFAF5, EDA, EPN3, BTBD7, VHL, RRAGB, MROH9, SPATA31C2, DDX28, SCIN, PDE11A, ADAM3A, TPT1P8, IFT22,
PLA2R1, LY6G6E, NOX3, SBSPON, SLC18A3, CLCN5, IMPG1, KCNV2, PRDM2, CORIN, PCDH11X, EPPIN, KRT12, MYEF2, HEXA-AS1, PRKACG, SAP30L, ADAM23, PROZ, SPINT3, S100G, ZNF234, ZKSCAN5, GPR85, USP29

Down-regulated or lower (300):
DESI1, GRIN1, OR7E87P, PRKCG, HSP90AB1, PRLH, ATXN7L1, TIMM9, MIR622, PREX2, ANK1, NAG18, BTN2A3P, GNB3, RAB3GAP2, PDE12, SLC34A1, OCM2, PAPOLG, URB1, LOC389906, TCF3, IFNA6, RAD54L2, SLC12A4,
YIF1B, HCG9, MDM2, SPMAP2, SOX21, MAP3K12, CCDC186, SEMA4F, CLCN2, RAB40AL, NCKIPSD, PCDHGA10, SLC22A11, KCNN3, MTRF1L, ZNF771, ZNF440, SSX5, FSTL4, RAX, ADRA2B, UBE3B, MMP24, DOT1L, LOC100128640,
CYP2D6, NPPC, NUP88, PADI4, FAM86C1P, LRTM1, BTG4, CBX8, DTNB, CDK3, FEZF2, ZNF133, CYP2U1, CASP10, PCDHGA3, KRT83, HCFC1, TRPM6, LIMS3, USP22, EEF2KMT, GJA3, MPI, TAS2R14, TLL2,
BAZ2A, PHTF2, TSSK1B, LOC100505870, DYM, PPIA, CFAP46, CHD9, RNF126P1, SRY, ZBTB44, EXOC7, FZR1, KIAA1654, LATS1, CTDNEP1, PDCD1, CACNA1I, LOC100127886, ATXN2L, CASS4, DRD5, RC3H2, TAPT1, SCN1B,
TRMT44, PHLDA2, PLCB2, HNF4A, RPL3, GHSR, LOC730227, KRI1, ADM2, MLLT1, ASIC2, CEACAM21, TPSD1, BMP8A, MTF1, SLC66A1, USP34, GPR135, IL16, PNLIPRP1, ANKRD53, TEC, GUCA1B, PEX5L, PRKCE,
ACR, POU3F3, PDX1, HIPK3, FAM30A, FAS, YWHAE, PTPRJ, ANP32CP, NR2F6, C3orf36, MTHFR, TMEM156, FFAR3, RPL18, AMELY, TREX2, CBX2, TPI1, PAOX, KIR3DX1, NFX1, BRSK2, SLC66A3, FLJ21369,
HAUS5, RAD23B, GP9, MLXIP, HS3ST3B1, PFKFB4, LIMD1, PHC3, KMT2D, FN3K, HRH3, DNAJC4, PCDHB8, SH3BP2, ATN1, FLJ13224, CHD5, SLC25A30, EYA3, NEURL1, MOGAT2, PBOV1, TRPC2, NGF, FOXI1,
RFX3, PAX1, ATPAF2, DISC1, NEUROG1, CEACAM4, RPS14, HAPLN2, BMP8B, GRM1, TRPC1, CCDC57, LMAN1L, LIMK1, IQSEC3, PRAMEF12, PPP6R2, ZNF839, DIPK2B, RPS6KA6, CHRNA4, ZNF592, LOC100134713, MAML3, GUCY2F,
EFNA2, SLC4A7, OR1D2, IL17A, GABRG3, RASGRP3, ACTB, MON1B, TTC9, MIP, LBX1, OBSCN, SLC38A12, PCDHA6, ZDHHC17, MLNR, DLGAP2, HFE, NT5C, NF1, P2RX2, SYPL1, PCNX2, DLGAP1, FAM215A,
LOXL3, CRHR2, GVINP1, BMP15, MUS81, WDR4, VPS4A, INSL5, ST14, ACTG1, RBPJL, MIER2, FAM13C, DRICH1, PAQR5, IFT54, ATP5F1B, ADARB2, CDKN2D, GSTCD, PDE1B, CEP41, MYH13, ADGB, MINDY2,
RHO, ALX4, ZNRF4, LEMD3, TTC22, SIGLEC8, LDB3, R3HCC1L, USP53, PARVB, RFX1, AKAP5, GPT, NPY4R, CHRM4, ZNF550, MPL, PPP2R5A, P4HA2, SLC4A5, EWSR1, CACNG5, CDH9, PRO2964, SCAND2P,
RPS20, GPR68, OR2F1, DOK3, C1QL1, EXOC6B, ZNF154, AMH, RHBG, POLL, TUBA8, TEX28, C10orf95, TRIM3, PDE6H, ZNF460, SLC22A14, TBC1D1, R3HDM1, RNGTT, GIT2, MPIG6B, KIF24, USH2A, MTNR1A

Gene list: PLK2 knockdown 96h PC3
